Set: CPC003 VCAP 6H-puromycin dihydrochloride-10.0
Species: Homo sapiens
Database: Enrichr library LINCS L1000 Chem Pert
Set type: genes differentially expressed after treatment with a drug or compound
Resource: https://clue.io/

Up-regulated or higher (19):
- ENPP1 (ectonucleotide pyrophosphatase/phosphodiesterase 1)
- GRID2 (glutamate ionotropic receptor delta type subunit 2)
- EIF5B (eukaryotic translation initiation factor 5B)
- GPR65 (G protein-coupled receptor 65)
- RRN3 (RNA polymerase I transcription factor RRN3)
- C2CD5 (C2 calcium dependent domain containing 5)
- ASRGL1 (asparaginase and isoaspartyl peptidase 1)
- ATAD2 (ATPase family AAA domain containing 2)
- CDC14B (cell division cycle 14B)
- NRG1 (neuregulin 1)
- SMG7-AS1 (SMG7 antisense RNA 1)
- SLC27A3 (solute carrier family 27 member 3)
- MNAT1 (MNAT1 component of CDK activating kinase)
- CBLL1 (Cbl proto-oncogene like 1)
- STIMATE (STIM activating enhancer)
- CCL25 (C-C motif chemokine ligand 25)
- FOXC2 (forkhead box C2)
- RBM15B (RNA binding motif protein 15B)
- CDKN2D (cyclin dependent kinase inhibitor 2D)

Down-regulated or lower (11):
- RECK (reversion inducing cysteine rich protein with kazal motifs)
- EHMT1 (euchromatic histone lysine methyltransferase 1)
- NUDT7 (nudix hydrolase 7)
- TIMM9 (translocase of inner mitochondrial membrane 9)
- PRPF18 (pre-mRNA processing factor 18)
- HNF4A (hepatocyte nuclear factor 4 alpha)
- DUT (deoxyuridine triphosphatase)
- CCL5 (C-C motif chemokine ligand 5)
- CD320 (CD320 molecule)
- RNMT (RNA guanine-7 methyltransferase)
- COG7 (component of oligomeric golgi complex 7)
